# Pitavastatin (Calcium)_SK-MEL-2

Organism: Homo sapiens
Source: Harmonizome dataset Tahoe Therapeutics Tahoe 100M Perturbation Atlas
Set type: drug perturbation
Association: gene-drug perturbation associations by differential expression of gene following drug perturbation
Measurement: gene expression by RNA-seq

Pitavastatin (Calcium) perturbation in SK-MEL-2 cell line (Tahoe Therapeutics)

Increased expression (100):
GBE1 NLGN1 LSAMP SPAG9 HSP90AB1 HDAC9 HSP90AA1 CD109 MAP4 CTNNA1 ENO1 HSPB1 ATXN1 DST MSN DSCAM EZR LRRFIP1 SPTBN1 ALCAM IQGAP1 RABGEF1 PTMA YWHAZ ATP2B4
AKAP13 KMT2C CFAP20DC SREBF2 IGFN1 ARHGAP5 PGK1 AFF4 SFTPA2 PELI1 RHOA RHOB ERC2 PCBP3 PLEC CTTN ABI1 KLF7 ZFYVE16 RAB8B UBE2H GPAT3 PPFIA1 LDHA MEF2A
PJA2 APOLD1 LRBA S100A10 CPEB2 GPRC5A HDAC5 ANXA5 SCD DIAPH1 FNIP2 SKAP2 SOD2 AHNAK ANLN E2F7 DLGAP4 KMT2E ESYT2 AFDN UBR4 DUSP10 MYO18B JUN OTUD7B
RPL3 XRCC6 PIP4K2A ATF3 NFE2L1 LMNA PKM PPP1R15A ANGPTL4 MCTP2 DDX5 FAM219A CENPF WARS1 SPIRE1 B2M NPC1 IFI6 ZBTB20 MSI2 ZFAND6 ANKRD30B VIM UBC AHNAK2

Decreased expression (100):
- IMMP2L (inner mitochondrial membrane peptidase subunit 2)
- FMN1 (formin 1)
- FN1 (fibronectin 1)
- NRG3 (neuregulin 3)
- FRMD4A (FERM domain containing 4A)
- CHST11 (carbohydrate sulfotransferase 11)
- SERPINE2 (serpin family E member 2)
- FRMD5 (FERM domain containing 5)
- RUNX1 (RUNX family transcription factor 1)
- MT2A (metallothionein 2A)
- CDK6 (cyclin dependent kinase 6)
- ANKRD28 (ankyrin repeat domain 28)
- FNDC3B (fibronectin type III domain containing 3B)
- ANKRD1 (ankyrin repeat domain 1)
- IGF1R (insulin like growth factor 1 receptor)
- SMAD3 (SMAD family member 3)
- MAML3 (mastermind like transcriptional coactivator 3)
- FMNL2 (formin like 2)
- CCND1 (cyclin D1)
- CA8 (carbonic anhydrase 8 (inactive))
- FHIT (fragile histidine triad diadenosine triphosphatase)
- GOLGA4 (golgin A4)
- WWTR1 (WW domain containing transcription regulator 1)
- AKAP12 (A-kinase anchoring protein 12)
- FLNB (filamin B)
- TEAD1 (TEA domain transcription factor 1)
- POTEF (POTE ankyrin domain family member F)
- GPHN (gephyrin)
- RBMS3 (RNA binding motif single stranded interacting protein 3)
- ACTG1 (actin gamma 1)
- PTPRG (protein tyrosine phosphatase receptor type G)
- SMURF2 (SMAD specific E3 ubiquitin protein ligase 2)
- MAML2 (mastermind like transcriptional coactivator 2)
- SIPA1L1 (signal induced proliferation associated 1 like 1)
- ABL2 (ABL proto-oncogene 2, non-receptor tyrosine kinase)
- CTDSPL (CTD small phosphatase like)
- RBM25 (RNA binding motif protein 25)
- OSBPL10 (oxysterol binding protein like 10)
- RASAL2 (RAS protein activator like 2)
- PABPC1 (poly(A) binding protein cytoplasmic 1)
- CDH13 (cadherin 13)
- DCBLD2 (discoidin, CUB and LCCL domain containing 2)
- MARCHF1 (membrane associated ring-CH-type finger 1)
- MT1X (metallothionein 1X)
- FOXP1 (forkhead box P1)
- RPS3 (ribosomal protein S3)
- EPB41L2 (erythrocyte membrane protein band 4.1 like 2)
- KCNQ5 (potassium voltage-gated channel subfamily Q member 5)
- PLSCR1 (phospholipid scramblase 1)
- CADM1 (cell adhesion molecule 1)
- IL1RAP (interleukin 1 receptor accessory protein)
- CNKSR3 (CNKSR family member 3)
- NEDD4L (NEDD4 like E3 ubiquitin protein ligase)
- MAP4K5 (mitogen-activated protein kinase kinase kinase kinase 5)
- BRIP1 (BRCA1 interacting DNA helicase 1)
- MDGA2 (MAM domain containing glycosylphosphatidylinositol anchor 2)
- EXT1 (exostosin glycosyltransferase 1)
- TBC1D5 (TBC1 domain family member 5)
- CRIM1 (cysteine rich transmembrane BMP regulator 1)
- PCNX4 (pecanex 4)
- COMMD10 (COMM domain containing 10)
- ERBIN (erbb2 interacting protein)
- UBASH3B (ubiquitin associated and SH3 domain containing B)
- LDLRAD3 (low density lipoprotein receptor class A domain containing 3)
- NPAS2 (neuronal PAS domain protein 2)
- ARB2A (ARB2 cotranscriptional regulator A)
- ANKRD17 (ankyrin repeat domain 17)
- SPARC (secreted protein acidic and cysteine rich)
- IGFBP3 (insulin like growth factor binding protein 3)
- FSTL5 (follistatin like 5)
- ZCCHC7 (zinc finger CCHC-type containing 7)
- IL1RAPL1 (interleukin 1 receptor accessory protein like 1)
- AFF3 (ALF transcription elongation factor 3)
- LINC02798 (long independently transcribed non-coding RNA 2798)
- GALNT18 (polypeptide N-acetylgalactosaminyltransferase 18)
- CALD1 (caldesmon 1)
- DPYD (dihydropyrimidine dehydrogenase)
- DLGAP1 (DLG associated protein 1)
- NF1 (neurofibromin 1)
- EHBP1 (EH domain binding protein 1)
- COA1 (cytochrome c oxidase assembly factor 1)
- RHOBTB3 (Rho related BTB domain containing 3)
- TAS2R14 (taste 2 receptor member 14)
- BICD1 (BICD cargo adaptor 1)
- PUM2 (pumilio RNA binding family member 2)
- ASPH (aspartate beta-hydroxylase)
- SLC4A7 (solute carrier family 4 member 7)
- ARHGEF11 (Rho guanine nucleotide exchange factor 11)
- GAPDH (glyceraldehyde-3-phosphate dehydrogenase)
- EIF2AK2 (eukaryotic translation initiation factor 2 alpha kinase 2)
- ASAP2 (ArfGAP with SH3 domain, ankyrin repeat and PH domain 2)
- NKTR (natural killer cell triggering receptor)
- ETV6 (ETS variant transcription factor 6)
- PHF14 (PHD finger protein 14)
- ZMYND8 (zinc finger MYND-type containing 8)
- VDAC1 (voltage dependent anion channel 1)
- MBNL2 (muscleblind like splicing regulator 2)
- PLCB4 (phospholipase C beta 4)
- TASOR2 (transcription activation suppressor family member 2)
- ST3GAL6 (ST3 beta-galactoside alpha-2,3-sialyltransferase 6)
